Gene list: LJP006 HCC515 24H-QL-X-138-3.33
Species: Homo sapiens
Database: Enrichr library LINCS L1000 Chem Pert
Set type: genes differentially expressed after treatment with a drug or compound
Resource: https://clue.io/

Up-regulated or higher (53):
- TCTA (T cell leukemia translocation altered)
- SLC7A1 (solute carrier family 7 member 1)
- UCHL1 (ubiquitin C-terminal hydrolase L1)
- FZD2 (frizzled class receptor 2)
- MYBPC1 (myosin binding protein C1)
- TUFT1 (tuftelin 1)
- SIDT2 (SID1 transmembrane family member 2)
- STC2 (stanniocalcin 2)
- H3C10 (H3 clustered histone 10)
- FOLR1 (folate receptor alpha)
- BEX1 (brain expressed X-linked 1)
- AKR1B1 (aldo-keto reductase family 1 member B)
- RIOK3 (RIO kinase 3)
- TFPI (tissue factor pathway inhibitor)
- TXNIP (thioredoxin interacting protein)
- NOP53 (NOP53 ribosome biogenesis factor)
- EFEMP1 (EGF-like fibulin extracellular matrix protein 1)
- CCNG2 (cyclin G2)
- MARCHF6 (membrane associated ring-CH-type finger 6)
- HMG20B (high mobility group 20B)
- NKX2-1 (NK2 homeobox 1)
- GDPD5 (glycerophosphodiester phosphodiesterase domain containing 5)
- ALDH6A1 (aldehyde dehydrogenase 6 family member A1)
- TSC22D3 (TSC22 domain family member 3)
- SEL1L3 (SEL1L family member 3)
- SPTLC2 (serine palmitoyltransferase long chain base subunit 2)
- DDAH1 (dimethylarginine dimethylaminohydrolase 1)
- CYP1B1 (cytochrome P450 family 1 subfamily B member 1)
- SNHG32 (small nucleolar RNA host gene 32)
- GOLGA8H (golgin A8 family member H)
- OGT (O-linked N-acetylglucosamine (GlcNAc) transferase)
- RBKS (ribokinase)
- KCNN4 (potassium calcium-activated channel subfamily N member 4)
- RCBTB2 (RCC1 and BTB domain containing protein 2)
- KRT7 (keratin 7)
- PDZK1IP1 (PDZK1 interacting protein 1)
- LMO3 (LIM domain only 3)
- MARCKS (myristoylated alanine rich protein kinase C substrate)
- H2AC6 (H2A clustered histone 6)
- SMAD3 (SMAD family member 3)
- CDH6 (cadherin 6)
- PAN2 (poly(A) specific ribonuclease subunit PAN2)
- CDC25B (cell division cycle 25B)
- PSAP (prosaposin)
- CRYAB (crystallin alpha B)
- TSPAN4 (tetraspanin 4)
- SFRP1 (secreted frizzled related protein 1)
- DYNC1LI2 (dynein cytoplasmic 1 light intermediate chain 2)
- HOPX (HOP homeobox)
- PTX3 (pentraxin 3)
- AMOTL2 (angiomotin like 2)
- ITGBL1 (integrin subunit beta like 1)
- ASNS (asparagine synthetase (glutamine-hydrolyzing))

Down-regulated or lower (61):
OLFM4, MCM10, TRIM14, COL15A1, GPER1, GATA2, STEAP1, IGFBP2, MMP9, IGFBP3, GREM1, ABHD6, ASRGL1, FST, S100P, PEG3, NBL1, HBB, MATN2, ITGA6, FABP1, LAPTM4B, MYB, PSPH, CCND2,
AEBP1, MAN1A1, RGS2, LTBP1, EGLN3, SLC44A4, PPARG, A2M, MAGEA3, ESR1, TBC1D4, MAGEA6, FABP5, TMEM158, CXCL8, CPM, SORD, FADS2, SERPINE2, RRM2, LCN2, NAT1, ADRB2, TNFAIP3, LTF,
FGFR4, PKM, CPA3, TFRC, CKB, AGT, ELP1, MSX1, LUM, INPP4B, MMP12
